Organism: Homo sapiens
Source: Enrichr library L1000 Kinase and GPCR Perturbations
Set type: genes differentially expressed after knockdown, knockout, mutation or overexpression of the named gene
Resource: https://clue.io/

Up-regulated or higher (300):
ABCC10, ABI1, ABL2, ACTR1A, ADCY1, ADCYAP1R1, AGRN, API5, ARHGEF12, ARHGEF15, ARIH1, ARMC9, ASB7, ASMT, ATG13, ATG9A, B3GNT4, BCL9, BFSP2, BICRA, BIN3-IT1, BMP3, BNIP1, BTD, BTN1A1,
BTRC, C2orf72, CABP2, CCDC134, CCDC33, CCL16, CD101, CD207, CDYL, CHAT, CHUK, CLCN6, CLK3, CLPX, CMTR1, CNNM2, COL19A1, COPS8, CPEB3, CPLX2, CPN1, CPT1A, CREBBP, CRY2, CST8,
CSTF2T, CUL7, CYCS, CYP2A7P1, DDI2, DDR1-DT, DDX19A, DMTN, DNAJA4, DNAJB12, DNM2, DST, DUSP7, DYRK1B, EDA2R, EEF1G, EGFR, EHMT1, EMC1, EPHA5, EPOR, ERC2-IT1, ETFA, ETV3, F10,
F9, FBXL18, FBXW4P1, FDPS, FETUB, FEZ2, FGF22, FGF6, FH, FKRP, FLJ20712, FOXL1, FRMD8, FZR1, GBF1, GCGR, GDF11, GFRA2, GFRA3, GGCX, GIGYF2, GJB3, GMEB1, GPATCH3, GPER1,
GPR137, GPR25, GPR4, GRIA3, GRIN2D, GRIP2, GUCY2D, GYPA, GYPB, H3C6, H4C13, H4C7, HARS1, HCFC1, HLA-DRB4, HOXC13, HPS1, HPS6, HR44, HS3ST3B1, HTR1A, HTR6, IER3, IL3, IL4,
IREB2, ITIH4, KCNK7, KCNQ3, KIAA1654, KIFC3, KIN, KIR2DL2, KIR3DL3, KLHL20, KLHL25, LENEP, LETM1, LIN7C, LMAN1L, LOC100130331, LOC100294145, LOC282997, LOC729164, LPAR3, LRFN3, MAD2L1BP, MAGOH2P, MAN2A2, MAPK11,
MBTPS2, MCF2, MCFD2, MCOLN1, MECR, MED8, MEGF8, MINDY2, MINDY3, MIR600HG, MKRN7P, MMP24, MMS19, MMUT, MOGAT2, MRPS12, MSH3, MSRA, MTF1, MTMR10, MTMR8, MTNR1A, MTSS2, MUSK, MYO5A,
NAV3, NCAPG, NFKB2, NME8, NOS1AP, NPAS3, NPHP1, NPTX2, NR1I3, NRIP2, NT5M, NUP153, NUP160, NVL, OPRD1, OR12D2, OR2J2, OR7C1, ORC5, OSTM1, P2RX2, PAPPA2, PCDHA5, PDCD1LG2, PFKFB1,
PFKFB2, PFKFB4, PHAF1, PHC3, PIGO, PLD1, PMS2P4, PPP3CC, PPP5C, PRKAG2, PRKD2, PROZ, PRP4K, PSEN2, PSMC4, PTPN12, PTPRB, PTPRU, PUS3, RAB30, RABGGTA, RASA1, RBM48, RC3H2, RDH8,
RGR, RGS6, RHEB, RIF1, RINT1, RNF31, RNGTT, ROS1, RPS13, RPS4X, RRM2, RXRG, S1PR1, SARS2, SBF1, SCARB1, SEC14L4, SEMA4G, SFXN1, SIRT4, SKIC3, SKIC8, SLC12A4, SLC16A8, SLC17A4,
SLC25A14, SLC2A1, SLC35F5, SLC45A2, SLC6A2, SLC8A1, SMURF1, SNAPC4, SNTB2, SP2, SRC, SZT2, TAAR3P, TBC1D2B, TBX19, TCL1B, TEDAR, TENT4A, TEX41, TIMM17A, TINF2, TM2D1, TMED7, TRAF6, TRMO,
TTC4, TUBA8, TUBGCP2, UBAP2L, UCP1, VIPR2, WASF2, WNT1, WWP2, XPO7, YIPF4, YIPF6, ZBTB22, ZCCHC8, ZFR2, ZNF205-AS1, ZNF276, ZNF446, ZNF493, ZNF550, ZNF576, ZNF614, ZNF639, ZNF710, ZSCAN5A

Down-regulated or lower (300):
CASK, PKD2L2, ADGRB2, TES, PARD6B, HOXD12, ZNF556, PAX4, RBMXL2, CCIN, C2orf68, MMP20, PRKN, SETD2, ASMTL-AS1, NEUROG3, H3C8, PPP2R5E, ANKRD7, PBRM1, TROAP, SUZ12, LOC100131510, GLE1, TXNRD3,
PYGO1, TSBP1, CHRND, CDADC1, SBSPON, CBFA2T2, H2AP, DCAF15, INSRR, RFX1, HTR1D, POFUT1, SLITRK2, GTF2A1, LOC100287387, DTNB, ZNF771, RIMS1, HEXA-AS1, MYO7B, NLGN4Y, TIMELESS, PDE3A, EXOSC2, MAU2,
CACNA1G, ACVR1B, HMGB1, AAK1, FAM182B, GPR32, AFAP1, DDX27, ADAMTS3, PEX5, MRPL19, TRPC7, RPS15A, CHMP1A, TTTY2, CFAP70, LRRC14, SPAM1, H3-4, TRPC3, TACO1, RBCK1, LINC00588, MGRN1, THOC6,
TBR1, TAS2R13, ZFP37, PSMD5, OXLD1, PTPRT, ZSCAN32, OR3A2, AKAP1, ATF7IP, SLC2A8, ITPK1, CSRNP2, TRAIP, RGS14, TRMT44, GRK4, FRAS1, NLGN3, ZNF391, CCHCR1, COX6A2, GARNL3, VSX1, NCOR1,
SHMT1, ANAPC13, PRDM16, SCLY, MS4A5, ANKMY1, TNR, PCDHB17P, PSORS1C1, CUL3, C3orf36, GPR45, RPS14, NAA60, MTCL2, FAM149B1, MYL7, C13ORF41, SUV39H2, VWA7, GID4, PCDHA2, ZNF442, S100A5, DNASE1L2,
PVT1, C1orf35, GRIK5, CEP63, TOP3A, TRIM66, GABRG3, H2AC15, ANKRD36BP2, SLC2A9, ALDOAP2, MAPK4, FAM224A, PRICKLE3, PTK2, PURG, ZNF440, ZNF81, DKFZP434C153, FAABTP, VNN2, KCND1, GRM4, IKZF2, HADH,
HCG4B, ACTR8, ZNF609, LSM12, CNGB1, CTAGE1, FBXW10B, SRRT, PDPK1, CLTC, SHBG, SLC25A31, CNTNAP3B, ZNF16, PRMT2, TBL1Y, PCDH11Y, KCNJ4, NEK1, IGH, RPL7, CLEC16A, RAPSN, YWHAZ, FAM106A,
KDM4C, PIP4K2B, NRF1, ZIC4, KDM4D, GABRA6, RECQL5, COX11, PLCH1, L3MBTL1, TEX13A, PAXBP1, LMAN2, KCNJ13, DNM1, KAT6B, CNKSR2, FSTL4, DNAJC28, RPGRIP1, ENOX1, RAD21L1, SPIDR, SORBS1, KIAA0087,
CPVL, UTF1, F2RL2, RPS2P45, RNF32, ANKS1B, SPATA1, SPATA31C2, DPEP2, IL36A, CPLANE1, GSTCD, GPR135, OTOF, SSTR2, ATP1B4, USP34, POLR2J4, DIAPH3, AKAP4, FLJ11292, NUP214, MKRN3, KLHL18, MPIG6B,
HRH4, OR7E24, GGA3, QTGAL, PCDHGA11, ZNF613, LLPH, PAPOLB, GNGT1, NCOA1, MYO7A, STX2, ADCY10, EPHA1, SCN2B, RRP8, SFI1, KIF25, EIF4EBP2, CEP162, EXOC7, MAGEB3, KIF25-AS1, NRDE2, UBE2I,
GRK3, DHRS12, ZNF174, SNORA21, AMH, GNL3LP1, ASIC3, POU6F1, ADAM18, SPACA1, CIITA, TSR3, KRT8, CHRNA6, ASCL2, SYCE1L, AGAP2, TAS2R4, PSG11, PTPRJ, FLJ11710, AKAP5, SETX, CROCCP3, TBX1,
BTF3P11, CEP97, MEAK7, TRIM15, TNFRSF8, CCDC40, EEF1A1, POLR1HASP, OGG1, NEUROD4, ASIC1, KRT84, RAD52, LRCH1, DSTNP2, NDUFAF5, ZNF280B, LINC00837, TSKS, PHF20L1, PALB2, DRD1, METTL5, PDC, PAPOLG

Set: CASK knockdown 96h HCC515
